CPC007 A549 6H-psh 024-10.0
Homo sapiens, Enrichr library LINCS L1000 Chem Pert

Set type: genes differentially expressed after treatment with a drug or compound
Resource: https://clue.io/

Up-regulated or higher (44):
- SRCAP (Snf2 related CREBBP activator protein)
- GRID2 (glutamate ionotropic receptor delta type subunit 2)
- COPS8 (COP9 signalosome subunit 8)
- ASRGL1 (asparaginase and isoaspartyl peptidase 1)
- TBC1D1 (TBC1 domain family member 1)
- REEP4 (receptor accessory protein 4)
- NCAPD2 (non-SMC condensin I complex subunit D2)
- YJU2 (YJU2 splicing factor homolog)
- ECPAS (Ecm29 proteasome adaptor and scaffold)
- FEN1 (flap structure-specific endonuclease 1)
- C5 (complement C5)
- BAHCC1 (BAH domain and coiled-coil containing 1)
- CETN3 (centrin 3)
- WSB2 (WD repeat and SOCS box containing 2)
- WNT7A (Wnt family member 7A)
- ASS1 (argininosuccinate synthase 1)
- RPA1 (replication protein A1)
- CEP135 (centrosomal protein 135)
- SNCA (synuclein alpha)
- NPEPL1 (aminopeptidase like 1)
- CRTAP (cartilage associated protein)
- CDH3 (cadherin 3)
- AFF1 (ALF transcription elongation factor 1)
- MNAT1 (MNAT1 component of CDK activating kinase)
- C2CD5 (C2 calcium dependent domain containing 5)
- ADD3 (adducin 3)
- OLFML2B (olfactomedin like 2B)
- ERLIN1 (ER lipid raft associated 1)
- HDAC6 (histone deacetylase 6)
- WASHC3 (WASH complex subunit 3)
- PIN1P1 (peptidylprolyl cis/trans isomerase, NIMA-interacting 1 pseudogene 1)
- CA4 (carbonic anhydrase 4)
- NQO2 (N-ribosyldihydronicotinamide:quinone dehydrogenase 2)
- CYP2W1 (cytochrome P450 family 2 subfamily W member 1)
- ADH5 (alcohol dehydrogenase 5 (class III), chi polypeptide)
- MSX1 (msh homeobox 1)
- SSBP2 (single stranded DNA binding protein 2)
- EPN2 (epsin 2)
- PPP2R5A (protein phosphatase 2 regulatory subunit B'alpha)
- CDHR1 (cadherin related family member 1)
- ARHGAP25 (Rho GTPase activating protein 25)
- IGFBP1 (insulin like growth factor binding protein 1)
- LEPR (leptin receptor)
- CASKIN2 (CASK interacting protein 2)

Down-regulated or lower (50):
ABCB6, ABCC6, ACOX1, ADGRB3, AGPAT4, AKR1C1, ALDOA, ALMS1, AP1S1, AP1S2, APOE, APOOL, ARSD, ASF1B, ATP2B3, ATXN2L, AUP1, BNIP3L, BRCA2, BZW1, CCN2, CCNC, CDK6, CFLAR, CHML,
CLEC1B, CMAS, COL18A1, COMMD8, CPOX, CTBP2, DDX17, DHRS2, EIF3H, EPAS1, FEZ2, GCAT, HCG4B, HMBS, ITCH, KCNJ12, KIF18B, MELK, NPR2, P2RY13, PPP1R13L, PRLH, RAB27A, TANC2, TDRD3
